Organism: Mus musculus
Source: Enrichr library SysMyo Muscle Gene Sets
Set type: genes differentially expressed in disease samples or models against controls
Resource: http://sys-myo.rhcloud.com/

Down-regulated or lower (20):
- Arhgap18 (Rho GTPase activating protein 18)
- Cdc42ep3 (CDC42 effector protein 3)
- Chek2 (checkpoint kinase 2)
- Cpeb4 (cytoplasmic polyadenylation element binding protein 4)
- Dbp (D site albumin promoter binding protein)
- Ddit4l (DNA-damage-inducible transcript 4-like)
- Dusp10 (dual specificity phosphatase 10)
- Inmt (indolethylamine N-methyltransferase)
- Irs1 (insulin receptor substrate 1)
- Kcnj8 (potassium inwardly-rectifying channel, subfamily J, member 8)
- Lrrc3b (leucine rich repeat containing 3B)
- Mamdc2 (MAM domain containing 2)
- Meox2 (mesenchyme homeobox 2)
- Myct1 (myc target 1)
- Nr1d1 (nuclear receptor subfamily 1, group D, member 1)
- Rnf139 (ring finger protein 139)
- Tek (TEK receptor tyrosine kinase)
- Tmem204 (transmembrane protein 204)
- Tspan13 (tetraspanin 13)
- Zfp503 (zinc finger protein 503)

Set: MGS1406 Murine muscle 6h post treatment TLR4 agonist GLA SE v control PBS treated GSE43373
Study: GSE43373
